# Docetaxel_A-172

Organism: Homo sapiens
Source: Harmonizome dataset Tahoe Therapeutics Tahoe 100M Perturbation Atlas
Set type: drug perturbation
Association: gene-drug perturbation associations by differential expression of gene following drug perturbation
Measurement: gene expression by RNA-seq

Docetaxel perturbation in A-172 cell line (Tahoe Therapeutics)

Increased expression (100):
IGFBP3, NDRG1, STC1, IGFN1, VEGFC, TRIO, HSP90AB1, PSD3, LHFPL2, MYADM, VCL, EIF2AK2, ITGA2, SUCNR1, FLNA, EEF2, WWTR1, HDAC9, PHLDA1, ZBTB20, LPP, PABPC1, IL1RAPL1, RACK1, SP100,
CD59, PTPN12, PDE4D, FTH1, PODXL, NIBAN2, CACNA2D3, GPRC5A, HNRNPA2B1, MCL1, HIVEP3, AUTS2, TRIP12, SEPTIN9, CDPF1, ABL2, DCBLD2, THSD4, UBAP1, KPNA4, RUNX1, EGR1, PITPNC1, TPM3, PALM2AKAP2,
MBNL1, NT5E, FOXP1, BACE2, AFF4, PTK2, AHNAK2, TIMP2, RBMS1, EZR, ZSWIM6, ZNF148, LRBA, RICTOR, SMAD3, RHOBTB3, ATP1B1, ITGA3, DDX60L, SLC4A7, ARRDC3, TLE4, TAPBP, PPARD, SPRED2,
TUBB4B, MX2, IQCJ-SCHIP1, TXNRD1, PDLIM5, TNFRSF10B, LDHA, SATB2, ARID5B, TMBIM6, INTS6, DGKG, JUN, KLF10, ABTB3, IFI44L, JMJD1C, ANKRD11, TXNIP, SHB, FAT1, TUBA1B, CEMIP, GPBP1, SIPA1L1

Decreased expression (100):
AKAP12, HSPA5, COL5A1, ABI3BP, VIM, ZC3HAV1, KCNQ5, AHNAK, ADAMTS6, TMSB10, ABCA1, COL5A2, SEMA5A, IFIT2, MYOF, IFIT3, ARHGEF10, COL8A1, FN1, CDH13, SIPA1L3, DLG1, RPS6KC1, COL3A1, RRBP1,
GAPDH, EGFR, HSP90B1, CANX, LMNA, RBMS3, SBF2, COL1A2, RAI14, S100A10, MAP4K4, LOXL2, SLC39A11, FBN1, IL7R, HLA-B, COL4A2, ANXA2, CSTB, SORBS2, NAV1, ADARB1, OASL, TENM3, GOLGA4,
TTC3, FBXL7, CCND1, TNIP1, FLT1, MAP4, PKM, CDC42EP3, CYTH3, PTMA, TMSB4X, DDX60, SPAG9, OGA, RIGI, USP34, KCNMA1, UAP1, AKT3, AGAP1, FNDC3A, DDR2, SLC38A1, GARS1, ZMYND8,
SCD, HLA-C, IARS1, CENPF, RSAD2, SDK1, RABGEF1, ANKUB1, P4HB, SLC8A1, GNAQ, PGK1, CHD9, TNS3, PLAUR, WARS1, TAGLN2, MT2A, ARL6IP1, GREB1L, PDIA3, JAZF1, TAF15, COPB1, TAX1BP1
